# Cyclopiazonic-Acid

Organism: Homo sapiens
Source: Enrichr library LINCS L1000 Chem Pert Consensus Sigs
Set type: genes differentially expressed after treatment with a drug or compound
Resource: https://maayanlab.cloud/sigcom-lincs/#/Download

Up-regulated or higher (243):
ABCC3, ABHD4, ACOT13, ACOX2, ACSL5, ACTA1, ACYP2, ADAM28, ADAMDEC1, ADAMTS5, AGR2, AGTR1, AHNAK, AIM2, ALG5, ANK2, AOX1, ARHGEF2, ASNS, ASS1, ATF4, ATP2A1, ATP2A2, BAG2, BAG3,
BASP1, BHLHE41, BTF3, BTG1, C4BPA, CADM1, CANX, CAPN2, CCDC59, CCL18, CCL19, CCND2, CD14, CD163, CD55, CDC42EP3, CDK2AP2, CEBPG, CEMIP, CHST2, CLC, CLDN7, CNIH1, CNPY2, CPA3,
CST3, CST7, CTSH, CXCL13, CXCL9, CYB5R1, CYBRD1, CYP1B1, DDIT3, DDIT4, DENND1B, DES, DKK1, DLG5, DNAJB9, DNAJC3, DPP4, DSE, DSP, DST, EDEM1, EIF5, ENTPD1, EPCAM, EVI2A,
F3, FBN2, FDPS, FHL2, FICD, FKBP11, FNDC3A, FOLR1, FOXD1, FXYD6, FZD2, GABRP, GALNT3, GFPT1, GK, GLRX, GRIA2, GSTO1, GTPBP8, GZMA, HAX1, HERPUD1, HLA-DMB, HLA-DOB, HLA-DQA1,
HLA-DQB1, HSPA5, HSPA8, HYOU1, IDI1, IDO1, IGBP1, IRS2, KAT8, KBTBD11, KCNN4, KCTD5, KIF14, KIF1A, KRT18, KRT7, KRT81, LGALS2, LIMCH1, LRP5, LTF, LYRM4, MANF, MAP7, MGAM,
MICAL2, MKNK2, MMP12, MNDA, MOCOS, MRPL23, MRPS16, MS4A3, MYBPC2, MYC, MYDGF, MYH11, MYOT, NDRG2, NDUFS4, NEBL, NKG7, NOP10, NOTCH2NLA, NR2F2, NRP1, NT5E, NTS, NUCB2, NUPR1,
PACSIN3, PAK1, PCK2, PDE4DIP, PDGFC, PDIA6, PDZRN3, PEBP1, PELO, PHLDA2, PIGP, PLAT, PLAU, POLR1D, POLR2I, POU2AF1, PPM1H, PQBP1, PREB, PRG2, PRSS8, PSAT1, RAB33A, RASGRP3, RCN1,
REEP5, RGS10, RNASE6, RNF167, RPL10, RPL36AL, RSL24D1, SCD, SDF2L1, SEC24D, SEL1L3, SERPINA1, SFTPA2, SFTPD, SHMT2, SLC15A2, SLC1A3, SLC1A4, SLC1A5, SLC27A2, SLC33A1, SLC35B1, SLC38A1, SLC39A6, SLC7A1,
SLC7A11, SLCO4A1, SNAI2, SORBS2, SPINT1, SPINT2, SPRY2, SRPRA, SRPRB, SSR1, SSR2, SSR4, STC2, STK26, SUV39H1, TBX2, TIMM9, TLR2, TMEM258, TNFRSF11B, TNNC1, TNNI2, TNS3, TOX3, TPH1,
TPSAB1, TPSB2, TRIB3, TSC22D1, TTN, TXNDC9, UCK2, UFM1, UXT, VEGFA, WDR6, WEE1, WIPI1, WSB2, XBP1, XPOT, YBX3, ZIC1

Down-regulated or lower (246):
ABHD17A, ACKR3, ADD3, ADGRG6, ADIPOQ, AEBP1, AGK, AK4, AKR1B10, ALDH1A2, ALDH1A3, ALDH4A1, ANXA4, APOL1, ARHGAP29, ARHGAP4, ARHGEF18, ASH2L, ASRGL1, ATP2A3, ATP6V0E2, ATP6V1D, AUTS2, BBOF1, BCHE,
BCL11B, BCL3, BGN, BNC2, BRD4, BTG2, CA2, CASP10, CASP7, CAV1, CAV2, CD200, CD36, CD74, CDC20, CDC25B, CDK17, CENPE, CENPU, CFI, CHCHD7, CHMP4A, CHST12, CLTB, CNOT4,
COL18A1, COL1A2, COL4A6, COL5A1, COL6A2, COLEC12, COMP, CRIP2, CRYBG1, CSRP1, CTSA, CTSV, DAAM1, DCT, DEFB1, DLD, DLGAP5, DNTT, DPYSL3, DUSP1, EFNB2, EIF5A, ELK3, ENAH, EPB41L2,
EPN2, ERLIN2, F2R, F2RL1, FABP4, FABP5, FANCI, FGFR3, G0S2, GABBR1, GATA6, GINS1, GMPR, GPR88, GPX3, GRAMD1C, GSTK1, GYG2, HBB, HERC5, HILPDA, HLA-B, HLA-C, HLA-F, HLA-G,
HLTF, HMGB1, HMGB2, HMMR, HPF1, HSP90AA1, IARS2, ICAM2, IDH2, IFI27, IFI6, IGLL1, IGSF3, INA, ISL1, ISOC1, ITSN1, JUNB, KANK2, KAT2B, KIAA0930, KIF11, KIF1B, KLK10, KLK11,
KRT1, KRT2, LAMB1, LAMP5, LGALS3BP, LPIN2, LSM5, LSP1, LYPD1, MAGEA12, MAGEA3, MAGEA6, MARCKSL1, MCOLN1, MEIS2, MFAP2, MFHAS1, MGLL, MIPEP, MLF1, MMD, MN1, MNS1, MTERF3, MTUS1,
MX1, MYH10, NAT1, NDC80, NDRG4, NDUFA5, NID1, NINL, NLRP2, NMU, NUDT11, NUP107, NYNRIN, OSTM1, PALMD, PCMTD2, PELI1, PENK, PFKFB3, PFKL, PIM1, PKIA, PLAC8, PLBD1, PLCXD1,
PLTP, PNMA2, POLE2, PPBP, PPOX, PPP1R3C, PPP6R1, PRKACB, PRKAR2B, PRKCB, PROM1, PRPF4, PRR5, PTGS1, PTP4A3, PXDN, RAB40B, RAD54B, RBM38, RBP4, REEP1, RFNG, RIPK4, RPS6KA1, SCG2,
SDCBP, SELL, SERPINB2, SERPINB3, SESN1, SFRP1, SH3TC1, SLC6A8, SORL1, SOX17, SPINK2, SPON2, SSBP2, SSX2IP, STK17A, STOM, SYNPO, TGFB1, THOC1, THY1, TKTL1, TLE4, TMEM123, TMEM45A, TMSB15A,
TNFRSF25, TSPAN12, TSPYL5, TUBA1A, TUBB2A, TUBB2B, TYMS, UCHL1, VCAM1, VNN1, VPS35, VWA5A, WDTC1, WWTR1, ZDHHC13, ZFP36L1, ZMAT3, ZNF185, ZNF217, ZNF654, ZSCAN18
